Organism: Homo sapiens
Source: Harmonizome dataset LINCS L1000 CMAP Signatures of Differentially Expressed Genes for Small Molecules
Set type: small molecule perturbation
Association: gene-small molecule associations by differential expression of gene following small molecule perturbation
Measurement: gene expression by L1000 assay

Increased expression (51):
- MMP3 (matrix metallopeptidase 3)
- YARS1 (tyrosyl-tRNA synthetase 1)
- CXCL8 (C-X-C motif chemokine ligand 8)
- CEMIP (cell migration inducing hyaluronidase 1)
- SHMT2 (serine hydroxymethyltransferase 2)
- SRRM2 (serine/arginine repetitive matrix 2)
- ODC1 (ornithine decarboxylase 1)
- RAD23B (RAD23 nucleotide excision repair protein B)
- TPSB2 (tryptase beta 2)
- IFRD1 (interferon related developmental regulator 1)
- GREM1 (gremlin 1, DAN family BMP antagonist)
- ZC3H15 (zinc finger CCCH-type containing 15)
- CHST11 (carbohydrate sulfotransferase 11)
- ARL4C (ARF like GTPase 4C)
- COL10A1 (collagen type X alpha 1 chain)
- CEBPG (CCAAT enhancer binding protein gamma)
- SLC3A2 (solute carrier family 3 member 2)
- RHOBTB3 (Rho related BTB domain containing 3)
- PRRC2C (proline rich coiled-coil 2C)
- MMP12 (matrix metallopeptidase 12)
- NPM3 (nucleophosmin/nucleoplasmin 3)
- PPIG (peptidylprolyl isomerase G)
- ASNS (asparagine synthetase (glutamine-hydrolyzing))
- SCG5 (secretogranin V)
- TRIB3 (tribbles pseudokinase 3)
- SERPINB2 (serpin family B member 2)
- PRSS8 (serine protease 8)
- FOSL1 (FOS like 1, AP-1 transcription factor subunit)
- GDF15 (growth differentiation factor 15)
- FAS (Fas cell surface death receptor)
- CA2 (carbonic anhydrase 2)
- MMP1 (matrix metallopeptidase 1)
- PRPF19 (pre-mRNA processing factor 19)
- TMEM158 (transmembrane protein 158)
- SYT1 (synaptotagmin 1)
- GRWD1 (glutamate rich WD repeat containing 1)
- 1060P11.3
- TNIK (TRAF2 and NCK interacting kinase)
- CHAC1 (ChaC glutathione specific gamma-glutamylcyclotransferase 1)
- PMP22 (peripheral myelin protein 22)
- PSAT1 (phosphoserine aminotransferase 1)
- CXCL13 (C-X-C motif chemokine ligand 13)
- SLC7A11 (solute carrier family 7 member 11)
- TARS1 (threonyl-tRNA synthetase 1)
- CCDC86 (coiled-coil domain containing 86)
- XPOT (exportin for tRNA)
- BMP4 (bone morphogenetic protein 4)
- TPSAB1 (tryptase alpha/beta 1)
- GRB10 (growth factor receptor bound protein 10)
- APBB2 (amyloid beta precursor protein binding family B member 2)
- GARS1 (glycyl-tRNA synthetase 1)

Decreased expression (84):
- ACTA2 (actin alpha 2, smooth muscle)
- AOX1 (aldehyde oxidase 1)
- AZGP1 (alpha-2-glycoprotein 1, zinc-binding)
- BNIP3L (BCL2 interacting protein 3 like)
- C3 (complement C3)
- CCND2 (cyclin D2)
- CCND3 (cyclin D3)
- CCNG2 (cyclin G2)
- CD24 (CD24 molecule)
- CD59 (CD59 molecule (CD59 blood group))
- CDKN1B (cyclin dependent kinase inhibitor 1B)
- CFD (complement factor D)
- CFH (complement factor H)
- COL1A2 (collagen type I alpha 2 chain)
- COL4A1 (collagen type IV alpha 1 chain)
- COL4A2 (collagen type IV alpha 2 chain)
- CP (ceruloplasmin)
- CSGALNACT1 (chondroitin sulfate N-acetylgalactosaminyltransferase 1)
- CX3CR1 (C-X3-C motif chemokine receptor 1)
- CYP4B1 (cytochrome P450 family 4 subfamily B member 1)
- DKK3 (dickkopf Wnt signaling pathway inhibitor 3)
- DPYSL2 (dihydropyrimidinase like 2)
- EFEMP1 (EGF-like fibulin extracellular matrix protein 1)
- EFHD1 (EF-hand domain family member D1)
- ERBB2 (erb-b2 receptor tyrosine kinase 2)
- FCGBP (Fc gamma binding protein)
- FCGRT (Fc gamma receptor and transporter)
- FSTL1 (follistatin like 1)
- GATM (glycine amidinotransferase)
- GPX3 (glutathione peroxidase 3)
- GYG2 (glycogenin 2)
- HBB (hemoglobin subunit beta)
- HLA-DPA1 (major histocompatibility complex, class II, DP alpha 1)
- IFIT1 (interferon induced protein with tetratricopeptide repeats 1)
- IFITM1 (interferon induced transmembrane protein 1)
- IGFBP7 (insulin like growth factor binding protein 7)
- INHBB (inhibin subunit beta B)
- KLHDC2 (kelch domain containing 2)
- KRT23 (keratin 23)
- KRT5 (keratin 5)
- KRT7 (keratin 7)
- LSP1 (lymphocyte specific protein 1)
- MAGEA3 (MAGE family member A3)
- MAGED1 (MAGE family member D1)
- MARCKS (myristoylated alanine rich protein kinase C substrate)
- MARCKSL1 (MARCKS like 1)
- MATN2 (matrilin 2)
- MCAM (melanoma cell adhesion molecule)
- MYL9 (myosin light chain 9)
- MYLK (myosin light chain kinase)
- NEDD9 (neural precursor cell expressed, developmentally down-regulated 9)
- NFIB (nuclear factor I B)
- NSG1 (neuronal vesicle trafficking associated 1)
- OPN3 (opsin 3)
- PBX1 (PBX homeobox 1)
- PDGFD (platelet derived growth factor D)
- PEG10 (paternally expressed 10)
- PIP (prolactin induced protein)
- POLD4 (DNA polymerase delta 4, accessory subunit)
- PON3 (paraoxonase 3)
- PRSS23 (serine protease 23)
- RNASE4 (ribonuclease A family member 4)
- RPL37A (ribosomal protein L37a)
- SELENOP (selenoprotein P)
- SFRP1 (secreted frizzled related protein 1)
- SLC26A2 (solute carrier family 26 member 2)
- SMARCA1 (SNF2 related chromatin remodeling ATPase 1)
- SPDEF (SAM pointed domain containing ETS transcription factor)
- STK10 (serine/threonine kinase 10)
- STMN1 (stathmin 1)
- TAGLN (transgelin)
- TCF4 (transcription factor 4)
- TF (transferrin)
- TIMP2 (TIMP metallopeptidase inhibitor 2)
- TM4SF1 (transmembrane 4 L six family member 1)
- TMSB15A (thymosin beta 15A)
- TMT1A (thiol methyltransferase 1A)
- TNS3 (tensin 3)
- TPM1 (tropomyosin 1)
- TSPAN13 (tetraspanin 13)
- TSPAN8 (tetraspanin 8)
- TUBA1A (tubulin alpha 1a)
- TXNIP (thioredoxin interacting protein)
- ZMIZ1 (zinc finger MIZ-type containing 1)

Set: BRD-K16189898_CHIR-99021_HCC515_24_h_10_um
